CPC001 PC3 24H-homoharringtonine-10.0
Homo sapiens, Enrichr library LINCS L1000 Chem Pert

Set type: genes differentially expressed after treatment with a drug or compound
Resource: https://clue.io/

Up-regulated or higher (175):
PNP, LAP3, NOX4, JPT2, CCL25, AKR1C3, TAF1D, BAG4, TMEM97, POLR1C, KRT16, TBC1D31, ITGB5, EVI5, RNF167, BIN1, REEP4, HMGA2, FRY, ARF3, ELF5, AASS, UBQLN2, EDA, ACKR4,
AOX1, APMAP, UTP14A, PWP1, MAP2K5, ABR, ATP2B3, DYSF, EIF1AX, CASP6, GOLGA2, APOOL, TAF1A, PCK2, BCL7C, ATXN10, HOMER2, INKA2, HS2ST1, EGF, HLA-DRA, ATP11A, HTT, PHKB, SEC23A,
PAGR1, HCFC2, DHRS7, EMC7, QKI, ARPC4, CXCR4, DMP1, CAPN10, ABCF2, AMDHD2, PGM5, CD4, ARID5B, RAD50, DLGAP2, SNTB2, AQP1, BAP1, C1orf116, KLHDC8A, DCAF11, REG1CP, GADD45A, APBB2,
GABRB3, API5, CCND2, HNF4G, AUP1, HTATSF1, GPR107, GYPA, GRM5, AKAP8, ARIH1, ABCA5, ALDH3A2, NR1H2, CDADC1, DHRS12, CA14, BTK, H2BC4, GK2, GPR22, LMNB1, WNT7A, AKR1A1, RASL12,
RAB3GAP2, SYK, FOXC2, HIC2, CACNG4, FAM120A, NPM3, FGF5, TPSB2, SEC61A2, CLDN7, ITGB6, PSEN1, FBXL12, PKLR, RPA1, DDX28, PPP2R5D, EI24, CST8, ATPAF2, CERS4, FTSJ1, ALDH18A1, DYRK2,
NPM1, FAM174C, ARL2BP, HEMK1, VAPB, ACTL7B, NABP1, NPEPL1, CDC42BPA, CENPF, PAX8, APOE, CCKBR, ESR1, SZRD1, WSB2, AP2S1, EPB41L2, COA1, LRPAP1, ULK2, LOXL3, ACTL8, BTN2A2, EZH2,
ATAD2, ABCA6, TSKU, SHB, CHD8, ODR4, CALU, NR0B1, CEP104, ADCYAP1, APLNR, HFE, COL2A1, NPHP4, ATP2C1, TM9SF1, UBE2C, EN2, CACNG5, PKP3, ARSD, C6orf62, CDC14B, ENPP1, COPZ2

Down-regulated or lower (123):
CRYBB1, CPOX, ZNHIT2, CUL3, OLFML2B, CLIC3, IL17RC, TRAPPC6A, CTAG2, CRISP3, ELP4, CDKL3, IGF2R, BRD4, CPD, BLOC1S1, CDK6, HLTF, ZNF589, CNTNAP1, DNASE2, MAPKAPK2, ERAL1, GABRR2, HOXD11,
MACF1, CASK, GPR161, ING1, ADCY1, GAPDH, AAGAB, DDX47, BCKDHB, CPA4, DECR2, PTK2, IGHM, GUCY1A2, CASP2, RPL39L, COLGALT2, ACAA1, ADO, HFE, RUVBL1, AMACR, FRMPD4, MAPKAPK5-AS1, PVR,
RAB27A, NUS1P3, SRC, NR2E3, AGGF1, DICER1, VCAN, CNOT4, ZNF783, GTF3A, RRP8, HMGN5, CWH43, TRIM2, PAPPA2, AKAP9, RRN3, FBXO11, RNMT, ACKR1, DMAC2, ARL1, PDLIM1, EPAS1, HBQ1,
CDC16, DNAJB1, FH, COPS2, ARHGAP25, RBM15B, CHL1, KNG1, CHEK1, CD8A, ATP2A3, DCK, FARSA, PTPRC, DSP, BHLHE40, CRY2, HIF1A, CENPC, CYP3A4, ADD3, INF2, ATP5F1C, CTNNA1, CRK,
ASB8, IFRD2, OSER1, CHST3, SNCA, KNL1, ZPBP, ZNHIT6, COPB2, CD86, HLF, ADGRE3, CANT1, ATP6V1D, RECK, PAK6, ZNF451, FBXL6, EML3, HSD17B12, BCL6, HESX1, CASP7
